Set: HSPG2
Organism: Homo sapiens
Source: Harmonizome dataset CM4AI KOLF21J CRISPRi Gene Perturbation Atlas
Set type: gene perturbation
Association: gene-gene perturbation associations by differential expression of gene A following perturbation of gene B
Measurement: gene expression by RNA-seq
heparan sulfate proteoglycan 2. This gene encodes the perlecan protein, which consists of a core protein to which three long chains of glycosaminoglycans (heparan sulfate or chondroitin sulfate) are attached. The perlecan protein is a large multidomain proteoglycan that binds to and cross-links many extracellular matrix components and cell-surface molecules. It has been shown that this protein interacts with laminin, prolargin, collagen type IV, FGFBP1, FBLN2, FGF7 and transthyretin, etc., and it plays essential roles in multiple biological activities. Perlecan is a key component of the vascular extracellular matrix, where it helps to maintain the endothelial barrier function. It is a potent inhibitor of smooth muscle cell proliferation and is thus thought to help maintain vascular homeostasis. It can also promote growth factor (e.g., FGF2) activity and thus stimulate endothelial growth and re-generation. It is a major component of basement membranes, where it is involved in the stabilization of other molecules as well as being involved with glomerular permeability to macromolecules and cell adhesion. Mutations in this gene cause Schwartz-Jampel syndrome type 1, Silverman-Handmaker type of dyssegmental dysplasia, and tardive dyskinesia. Alternative splicing of this gene results in multiple transcript variants. [provided by RefSeq, May 2014] (NCBI Entrez Gene Database, 3339)

Increased expression (247):
TMEM184A, CPSF4L, GOLGA6C, ADGRG1, FBP2, SH3TC2, PRRT4, SERPINA5, ABCA8, TEX11, CYP2F1, ETNPPL, NLRP6, ANKRD1, LRG1, NAT16, CMPK2, OR10A2, APOB, SLC22A14, RAD51AP2, RBM20, SLC39A5, VN1R1, CD300LF,
MB, PCDHA11, ATP10B, EPPIN, PRSS41, PDIA2, PNMA5, FAM240A, PNMA6F, PDZD8, CCL5, FFAR4, PRELP, NANOS3, SIX2, UPK3A, IL4I1, SLC6A18, FGF21, SLC6A4, MS4A4E, GPR55, GPR52, OR52H1, SCN2B,
FOXR1, MTTP, LOC124901872, THSD1, GMFG, CRX, TBATA, AIRE, GRP, HMX3, STEAP4, TDRD9, USP50, TNFRSF9, PAX7, LILRB4, OR2I1, C19orf67, COXFA4L2, MYOM2, LYZL6, NRDC, SPRR1B, ZNF804B, REELD1,
SIM1, VCX3A, PTCHD1, SAA4, SPDYC, CREB3L3, C1QL2, ZNF726, DUSP5, MYH13, H3-5, DYNAP, HNRNPCL2, OR2T8, SPRR2D, SLC2A5, ZNF607, SAG, PPP2R2A, OR51M1, SELL, UGT2B4, PANK4, DEPP1, CYP3A4,
SPDYE6, RAET1E, FFAR2, ANOS1, ARHGDIB, NOTCH2NLB, MEP1A, WEE2, GPR6, PLVAP, ZNF280A, OR52P1, NR1I3, CKM, AXDND1, TBL1X, ZSWIM2, CBY2, STPG3, LHFPL7, VSX2, TNFRSF19, SLCO1B3, HES5, CCL27,
IL21R, ERICH6B, GML, CALHM1, C11orf16, SPATA4, CLEC4C, CD244, GABRR1, POU2AF1, KLF2, DUOX2, AUTS2, HHAT, DNAJB13, RBMXL2, NOG, C18orf63, CDC20B, CST7, GSTT2B, KLHL1, AQP6, WDR5, P2RY11,
LYZ, OR5B2, GSDMC, RGS8, PAM, MYH7B, DHX29, GDI1, LMX1A, TTC24, AGAP2, CCL4L2, GDPD3, MUC13, GTF2A1L, MLIP, GSDMA, SAMD9, ABCB1, SCN9A, KCMF1, TG, SCNN1B, LRRC24, APOL6,
IL33, CEACAM21, CCDC166, GALNT5, NLRP3, MS4A12, RGR, ZXDA, TMEM215, NUTM2A, AMER3, APOL1, CD8A, SNTN, PATE2, TMPRSS13, CHRM1, GH1, FUT5, MAFF, ALOX15B, PFKFB4, ZP2, PYHIN1, NUTM2B,
MBOAT4, SERINC4, CABP7, TFAP2E, CD38, PODN, DES, DBX2, NPR3, MAPK11, DNAJC21, TCF21, COL11A2, KRT15, IL17REL, ARHGAP44, CARD6, ELAVL1, COL4A4, INO80D, ENO4, TMOD1, MYH15, ZC3H11A, GRIN1,
CLGN, FBN1, GRB2, ANK1, SLC45A4, BSN, FAM107B, TMEM242, YBX2, NHSL1, UBE2J2, PAN3, DGKB, H3C4, HSD17B10, PTAR1, METTL22, CAPN2, RPUSD4, HMGCS1, PUM2, TMEM267

Decreased expression (105):
TTPA SEMA4F PLSCR2 ARVCF WRAP53 ALDH1A1 TAS2R30 RBM6 GCK CSMD3 RPL30 TMEM214 PRR19 PFDN4 PTK6 PBX4 PSORS1C2 CHRNB3 CCDC63 ARMC3 RNPEP NUB1 COX8C CCDC92 POLR2E
PCDHB15 TINF2 FURIN RBM34 CARM1 SIX1 UCN LNP1 A4GALT IZUMO3 ZEB2 PI4KA FBL PKHD1L1 BBLN TIGD6 WDR41 HSPG2 LIFR CNTD1 NLRC3 ABCB9 SLC4A5 DCK ABLIM3
RASA4 ANKFY1 CCDC174 DARS1 ABCA13 ZNF70 SPTBN5 DNAJB7 NSFL1C ICAM4 RIDA KCNK2 TSNAXIP1 NABP1 RSAD1 DNAJC15 DKKL1 OSBPL6 NDUFS1 MRC2 PCSK1 CD99 RPL12 NUBP1 C6orf132
NTS ARMC2 PMF1 NPIPA2 INPP5K PWWP2B CCND1 LARGE2 SLC38A12 ACHE UBXN7 EME2 ITPR2 FLT3 POLR3D CBS TOB1 GYS1 ARID5B LOC122526780 SLC24A4 SLC22A6 GUCY2D APLN C7orf78
MAGIX TGDS CERS1 PGD TIMM21
